Organism: Homo sapiens
Source: Enrichr library LINCS L1000 Chem Pert
Set type: genes differentially expressed after treatment with a drug or compound
Resource: https://clue.io/

Up-regulated or higher (115):
HOXB2, RAB29, SNHG32, LOC100505650, ANKRD10, CD55, COL8A2, NUPR1, HMOX1, HSPA1A, LRRC15, LGALS4, ATF4, KLF6, SOD2, MME, THBS3, CCNB1IP1, RGS10, TPP1, MYO1D, CCN3, POLR1D, TAF1D, MUC5B,
AOX1, ASS1, TNFSF4, CTSK, SQSTM1, PTGER4, DNAJB2, LDLR, CBLB, ATG12, NR4A3, ANGPTL2, NRN1, F11R, SDCBP, TXNIP, DCN, TFAP2A, HSPA6, MUC4, GPNMB, ELF1, MXRA5, UFM1, ITGBL1,
BIK, LGR5, OFD1, PDGFRL, ATF3, PARP6, PLEKHM1, GPR143, NPC1, HSPBAP1, MAPKAPK2, STX1A, STS, SFRP4, NFKBIA, HTATIP2, RRAGC, EGR1, PLCB4, SLC12A2, CLGN, MAFF, CYB5R1, SERPINF1, JUND,
INSIG1, HDAC9, ICAM1, TSC22D3, RELB, SP110, RUBCNL, PLA2G2A, P4HTM, SAT1, GCH1, NIBAN1, TNFRSF10B, SLC19A2, LEF1, PPP1R15A, SP140L, GOLGA4, MFAP5, SERINC5, EIF2S3, CELF2, IDO1, BIRC3, ISG20,
CXCL14, HMGCS1, RIOK3, RABGGTB, COL11A1, ACKR3, PDE4DIP, COMP, EEF1A2, EFHC1, NEAT1, N4BP2L1, DDIT3, OPTN, NFATC1

Down-regulated or lower (86):
- ABCG2 (ATP binding cassette subfamily G member 2 (JR blood group))
- AKAP7 (A-kinase anchoring protein 7)
- ANP32E (acidic nuclear phosphoprotein 32 family member E)
- ARHGDIB (Rho GDP dissociation inhibitor beta)
- ASF1B (anti-silencing function 1B histone chaperone)
- AURKA (aurora kinase A)
- BCHE (butyrylcholinesterase)
- CAV1 (caveolin 1)
- CAV2 (caveolin 2)
- CCNA2 (cyclin A2)
- CCNF (cyclin F)
- CD59 (CD59 molecule (CD59 blood group))
- CDA (cytidine deaminase)
- CDC25A (cell division cycle 25A)
- CDC6 (cell division cycle 6)
- CDK1 (cyclin dependent kinase 1)
- CEACAM6 (CEA cell adhesion molecule 6)
- CENPF (centromere protein F)
- COL4A1 (collagen type IV alpha 1 chain)
- COL4A2 (collagen type IV alpha 2 chain)
- CSTA (cystatin A)
- DEFB1 (defensin beta 1)
- DHRS11 (dehydrogenase/reductase 11)
- DLGAP5 (DLG associated protein 5)
- DTL (denticleless E3 ubiquitin protein ligase adapter)
- EDNRB (endothelin receptor type B)
- EFEMP1 (EGF-like fibulin extracellular matrix protein 1)
- EPB41L2 (erythrocyte membrane protein band 4.1 like 2)
- ESPL1 (extra spindle pole bodies like 1, separase)
- FEN1 (flap structure-specific endonuclease 1)
- GINS2 (GINS complex subunit 2)
- GLIPR1 (GLI pathogenesis related 1)
- HLTF (helicase like transcription factor)
- HOPX (HOP homeobox)
- IGF1 (insulin like growth factor 1)
- IGFBP7 (insulin like growth factor binding protein 7)
- KIF20A (kinesin family member 20A)
- KRT6A (keratin 6A)
- KRT6B (keratin 6B)
- LIG1 (DNA ligase 1)
- LMO2 (LIM domain only 2)
- MCM10 (minichromosome maintenance 10 replication initiation factor)
- MEGF9 (multiple EGF like domains 9)
- MKI67 (marker of proliferation Ki-67)
- MYLK (myosin light chain kinase)
- NCAPG2 (non-SMC condensin II complex subunit G2)
- NES (nestin)
- NETO2 (neuropilin and tolloid like 2)
- NME4 (NME/NM23 nucleoside diphosphate kinase 4)
- NPY (neuropeptide Y)
- NUSAP1 (nucleolar and spindle associated protein 1)
- PBK (PDZ binding kinase)
- PI3 (peptidase inhibitor 3)
- PLAT (plasminogen activator, tissue type)
- POLE2 (DNA polymerase epsilon 2, accessory subunit)
- POSTN (periostin)
- RBP1 (retinol binding protein 1)
- REEP1 (receptor accessory protein 1)
- RGS2 (regulator of G protein signaling 2)
- RIN2 (Ras and Rab interactor 2)
- RRM2 (ribonucleotide reductase regulatory subunit M2)
- S100A7 (S100 calcium binding protein A7)
- S100A8 (S100 calcium binding protein A8)
- S100A9 (S100 calcium binding protein A9)
- SFN (stratifin)
- SFRP1 (secreted frizzled related protein 1)
- SHCBP1 (SHC binding and spindle associated 1)
- SNRNP25 (small nuclear ribonucleoprotein U11/U12 subunit 25)
- SPARC (secreted protein acidic and cysteine rich)
- SPARCL1 (SPARC like 1)
- SRGN (serglycin)
- STMN1 (stathmin 1)
- STOM (stomatin)
- TACSTD2 (tumor associated calcium signal transducer 2)
- TFDP1 (transcription factor Dp-1)
- TGFB1 (transforming growth factor beta 1)
- THBS1 (thrombospondin 1)
- TIAM1 (TIAM Rac1 associated GEF 1)
- TOP2A (DNA topoisomerase II alpha)
- TPX2 (TPX2 microtubule nucleation factor)
- TUBB4B (tubulin beta 4B class IVb)
- TUBG1 (tubulin gamma 1)
- UBE2S (ubiquitin conjugating enzyme E2 S)
- WNT5A (Wnt family member 5A)
- WWTR1 (WW domain containing transcription regulator 1)
- ZBTB38 (zinc finger and BTB domain containing 38)

Set: LJP006 A375 24H-JW-7-24-1-10
